Organism: Homo sapiens
Source: Enrichr library LINCS L1000 Chem Pert
Set type: genes differentially expressed after treatment with a drug or compound
Resource: https://clue.io/

Up-regulated or higher (69):
CAPN10 TM4SF1 ZNRF4 TPI1 CHD8 BRD3OS KLHL26 TBX10 ZZEF1 CCDC91 CDT1 ATP6V0A1 ITGB6 APBB2 ZPBP ATP2A3 CEP57 SMG7-AS1 PLXNB2 ARHGAP33 HNRNPA3 ZNF84 PTMA APAF1 TATDN2
PPFIBP2 YIPF1 ADCY2 TNFRSF11B ZNHIT1 KIAA0894 ZP2 SLC27A3 PPIA PDE4DIP PRNP ARL6IP1 ZSCAN16 INO80B ZYX ZRSR2 DGCR6L OSBPL7 IGFALS SMNDC1 ZNF839 IER3IP1 INHBA IGHM ALDOB
SPIDR CEP85 TCF12 GAPDH AVEN TBC1D1 BCLAF1 NR4A2 DPF2 ZSCAN12 HSPH1 ITGB5 UTP14A ARPC2 ATP5PO RGS10 LHX1 ATG9A IL22RA1

Down-regulated or lower (63):
AAGAB, ABCC3, ADGRB3, ADK, AK2, ANKRD10, AP3S2, ARHGAP33, ARIH1, ASAP3, ATP6V1D, BCAT1, BHMT2, C2orf72, C6orf62, CACTIN, CALHM2, CASP6, CCL5, CCT8L2, CCZ1, CD3E, CHRNG, CLCN7, CLDN18,
CLN5, CREBBP, CRISP1, CTNNA1, CTTN, CYP2A7, CYP51A1, DCP1A, DEXI, DNAH3, DPY19L2P2, DSG2, EHD1, EIF1AX, ELAC2, EPOR, ERG, FTSJ1, GAR1, GATA4, GDI2, HBB, HNF4A, HSP90B1, HTR3A,
KNOP1, LDHC, NUBP2, PLEKHH3, PPP2R5B, PSMB10, SDHB, SGF29, SLC25A5, SLC35F6, SPAG7, TBKBP1, UBE2J1

Gene set: CPC006 SKMEL1 6H-BRD-K15563106-177.6
